BA-09-ZX42_10uM
Homo sapiens, Harmonizome dataset NIBR DRUG-seq U2OS MoA Box Gene Expression Profiles

Dose=10uM, 4-(Phenylamino)benzoic acid (Novartis, 292331)

Link: https://pubchem.ncbi.nlm.nih.gov/compound/292331
Set type: drug perturbation
Association: gene-drug perturbation associations by differential expression of gene following drug perturbation
Measurement: gene expression by RNA-seq

Increased expression (4):
ROMO1, RPL37A, FAU, RPS15

Decreased expression (4):
- SENP1 (SUMO specific peptidase 1)
- NFKBIA (NFKB inhibitor alpha)
- RPL11 (ribosomal protein L11)
- STMN3 (stathmin 3)
